Silenced gene: BHLHE22
Species: Homo sapiens
Database: CM4AI KOLF21J CRISPRi Gene Perturbation Atlas, Harmonizome

Up-regulated genes (198):
AASS, ADAMTSL5, AGAP2, AJUBA, AKR1C8, ALLC, ARHGAP19, ARL5C, ARMCX5, ARPIN, ARSI, ASXL1, ATP1A3, AZGP1, B3GNT6, BFSP2, BPIFB4, BRMS1L, C1orf162, C1QTNF9B, C20orf144, C6orf62, C8orf89, C8orf90, CAMP,
CAPSL, CATIP, CCDC121, CCDC198, CCL5, CCN3, CD5, CD6, CDKN2B, CDRT15L2, CFAP97D2, CFHR3, CHAD, CHRFAM7A, CIMIP6, CLDN16, CLDN9, CLEC4M, CLEC5A, CLIP2, CLPS, CNGB1, CNIH3, CNOT10, COX11,
CRISP2, CRYAA, CRYBB2, CXCL2, DBH, DCAF4L2, DHRS13, DLG2, DYNLRB2, EED, ENTPD8, EPCIP, EVI2A, FABP1, FAM234A, FOXL1, GALNT5, GAPDHS, GATA3, GATA5, GBP6, GDF9, GIMAP4, GPR21, GRAP,
GSDMC, H3C1, HBA2, HORMAD2, HOXD13, HPX, HTRA4, ICE2, IFNL4, IGLON5, IL10RA, IL12A, IL17REL, ITK, KCNA1, KCNS1, KCTD16, KLF2, KLHL33, KRTAP10-2, LAMP3, LGALS9C, LORICRIN, LOX, LPA,
LRP1, LRRC32, LVRN, LY6G5C, MAGEA2B, MAGEC3, MC5R, MCCD1, MNX1, MPP3, MROH6, MSANTD5, MUC13, MYLK2, MYO16, MYO1B, MYOZ2, MYZAP, NARF, NEUROD2, NKAIN3, NRCAM, NRN1, OPLAH, OPRL1,
OR2AG2, OR2B11, OR2J1, OR52H1, OVOL1, PALB2, PCDHGA2, PENK, PEX39, PGBDF, PGR, PIH1D2, PIK3R4, PLAAT2, PLPPR3, PLXDC2, PMP2, PNLIPRP1, POTEF, PRG2, PRG3, PRSS57, PTPN4, PTPRC, RAB27A,
RAD18, RAG1, RHBDF1, RPA4, RSPO3, SAG, SAMD11, SEPTIN14, SERAC1, SERINC4, SLC17A8, SLC22A10, SLC32A1, SLC39A4, SLC6A20, SLFN11, SLITRK6, SLX1B, SMLR1, SNRNP200, SP110, SPATA31G1, SPATA4, SPINK13, STOM,
SULT1B1, TAF11, TBC1D3B, TCEA3, TCIM, TLX2, TMEM200B, TMEM238L, TMEM63A, TNIP3, TNNI2, TRIM22, TRPM7, TYROBP, UCN, UMODL1, USP31, VCAM1, VTN, WFDC6, YARS1, ZMIZ2, ZNF662
